Set: CPC006 VCAP 6H-nsc 23766-160.0
Species: Homo sapiens
Database: Enrichr library LINCS L1000 Chem Pert
Set type: genes differentially expressed after treatment with a drug or compound
Resource: https://clue.io/

Up-regulated or higher (54):
AASS, ABI2, ACTL7A, ADA, ADAMTS7, ADCY1, ADIPOR2, AGRN, AHCYL2, AKT1, ALDH6A1, APOE, ARHGAP19, ATG12, BIRC3, BMP3, CALU, CCDC144A, CCKBR, CDKN2D, COLQ, DYNC1LI2, EFHD1, FERMT2, FKBP1A,
GFPT1, GPAA1, HOMER2, IL12A, INPP5D, INSL6, KAZN, KCNJ5, KRT85, LIMCH1, LRPAP1, MAU2, NPHP4, NRF1, P2RY2, PAGR1, PAK4, PATJ, PLS1, PTPRF, RPAIN, SASH3, SKIC2, TGFB2, TLK2,
VCL, WASHC3, ZNF10, ZNF148

Down-regulated or lower (21):
ABHD2, ADGRB1, ANXA11, ARHGAP28, ASB1, ATP2B2, BAHD1, CA12, CENPC, CRISP1, CROCC, EML3, GTF2A2, LYRM1, NAXD, NOTCH1, NPC1, PLXND1, RBM15B, SMNDC1, ZNF586
